# CPC020 VCAP 24H-spironolactone-10.0

Organism: Homo sapiens
Source: Enrichr library LINCS L1000 Chem Pert
Set type: genes differentially expressed after treatment with a drug or compound
Resource: https://clue.io/

Up-regulated or higher (16):
ING1, ADAMTS7, IGFBP1, INF2, KARS1, CD84, ALG8, P2RY13, TSKU, PSMB5, CALU, APMAP, HIC2, MOG, PMPCA, DNAJC9

Down-regulated or lower (58):
- ABHD2 (abhydrolase domain containing 2, acylglycerol lipase)
- ACTB (actin beta)
- ADAM5 (ADAM metallopeptidase domain 5 (pseudogene))
- ADCY1 (adenylate cyclase 1)
- ADGRE3 (adhesion G protein-coupled receptor E3)
- AMD1 (adenosylmethionine decarboxylase 1)
- ARAP3 (ArfGAP with RhoGAP domain, ankyrin repeat and PH domain 3)
- ARHGAP26 (Rho GTPase activating protein 26)
- ASNS (asparagine synthetase (glutamine-hydrolyzing))
- ASTN1 (astrotactin 1)
- ATP5MJ (ATP synthase membrane subunit j)
- ATP6V1D (ATPase H+ transporting V1 subunit D)
- BAHD1 (bromo adjacent homology domain containing 1)
- BCAR3 (BCAR3 adaptor protein, NSP family member)
- BCL6 (BCL6 transcription repressor)
- BTN3A1 (butyrophilin subfamily 3 member A1)
- C6orf62 (chromosome 6 open reading frame 62)
- CD4 (CD4 molecule)
- CD86 (CD86 molecule)
- CDC16 (cell division cycle 16)
- CDKL5 (cyclin dependent kinase like 5)
- CES3 (carboxylesterase 3)
- CIAO3 (cytosolic iron-sulfur assembly component 3)
- CNOT4 (CCR4-NOT transcription complex subunit 4)
- COA1 (cytochrome c oxidase assembly factor 1)
- COLGALT2 (collagen beta(1-O)galactosyltransferase 2)
- COPZ2 (coat protein complex I subunit zeta 2)
- DCAKD (dephospho-CoA kinase domain containing)
- DEGS1 (delta 4-desaturase, sphingolipid 1)
- DENR (density regulated re-initiation and release factor)
- DUSP3 (dual specificity phosphatase 3)
- EED (embryonic ectoderm development)
- EFCAB14 (EF-hand calcium binding domain 14)
- FOLH1 (folate hydrolase 1)
- GABRG2 (gamma-aminobutyric acid type A receptor subunit gamma2)
- GK (glycerol kinase)
- GPATCH3 (G-patch domain containing 3)
- GRK3 (G protein-coupled receptor kinase 3)
- GUCY1A2 (guanylate cyclase 1 soluble subunit alpha 2)
- H2BC5 (H2B clustered histone 5)
- IFT81 (intraflagellar transport 81)
- IL1B (interleukin 1 beta)
- KIF14 (kinesin family member 14)
- KIFBP (kinesin family binding protein)
- LAGE3 (L antigen family member 3)
- OPLAH (5-oxoprolinase, ATP-hydrolysing)
- OXCT1 (3-oxoacid CoA-transferase 1)
- PIP4K2B (phosphatidylinositol-5-phosphate 4-kinase type 2 beta)
- PKLR (pyruvate kinase L/R)
- PTPRC (protein tyrosine phosphatase receptor type C)
- PTPRK (protein tyrosine phosphatase receptor type K)
- SPTAN1 (spectrin alpha, non-erythrocytic 1)
- STAT5B (signal transducer and activator of transcription 5B)
- TFDP1 (transcription factor Dp-1)
- TGFBR2 (transforming growth factor beta receptor 2)
- TIMM17B (translocase of inner mitochondrial membrane 17B)
- WASF3 (WASP family member 3)
- ZC2HC1C (zinc finger C2HC-type containing 1C)
